Organism: Homo sapiens
Source: Harmonizome dataset Tahoe Therapeutics Tahoe 100M Perturbation Atlas
Set type: drug perturbation
Association: gene-drug perturbation associations by differential expression of gene following drug perturbation
Measurement: gene expression by RNA-seq

Increased expression (100):
CDH13, AHNAK, HSPA5, TRIO, SLC39A11, COL5A1, KCNQ5, HSP90B1, ADAMTS6, EFNA5, EGFR, MAP1B, PTPN14, ASPH, NAV1, FN1, ANKRD11, ABL2, CACNA2D3, MACF1, HDAC9, S100A10, PALM2AKAP2, HSP90AB1, PBX3,
SP100, FSTL1, RPS6KA2, EXT1, DGKG, MDM2, HNRNPA2B1, HS3ST3A1, HSP90AA1, RIGI, AGAP1, PLXNA2, GBE1, CANX, DOCK5, LHFPL2, DCLK2, INTS6, MAP4K4, MBNL1, CDK6, AHNAK2, ZSWIM6, ALCAM, CALR,
ENO1, PLOD2, SAMD9, CYTH3, RHOBTB3, PRKAG2, ITGA3, SORBS2, DSPP, PITPNC1, PRKCE, LAMC1, VCL, PDLIM5, KIAA1549L, TEAD1, TPM3, IGF2BP2, CRIM1, IGFN1, FMN2, FLT1, ANXA1, ARHGEF10, LIMCH1,
TLE4, LRRFIP1, ANXA2, ABI3BP, PCDH7, ANKRD30B, DIAPH3, SMAD3, CUX1, LMNA, RND3, NAV3, PRELID2, HIVEP2, CTNNA1, ITGBL1, XKR6, RRM2, ADARB1, FBXL7, SPDL1, SMYD3, ADAM32, LNPEP, JMJD1C

Decreased expression (100):
SPARC FBN1 SERPINE1 NDRG1 COL1A2 IGFBP3 LOXL2 SOD2 DCBLD2 LOX COL8A1 STC1 SERPINE2 DLG1 MT2A ZBTB20 DPYSL3 PSD3 PLAT MYADM COL5A2 P4HA1 GPC6 B2M SCD
ARL15 ZFP36L1 UBC ATP13A3 ABCA1 TNIP1 FNDC3B SBF2 ITGB1 FTH1 KIFAP3 COL3A1 THBS2 TMOD1 OPTN ESYT2 FRMD5 CLU NFKBIZ ELL2 ARL4C PHLDA1 LRRC49 RBM25 C1GALT1
SLC5A3 MTSS1 ARRDC3 AKT3 WTAP SH3BP5 WDFY1 MRPS6 PRKD3 CYLD CD99 SP3 NKTR UAP1 FNBP1 RNF19A SETD5 SPAG9 POLR2A PLAUR NAMPT GOLGA4 ACBD3 PTMA UGCG
SLC22A23 COL6A1 BNIP3L C1D NGLY1 PDIA3 APBB2 ADAM17 RICTOR TAPBP SEMA5A GGNBP2 PHC3 RASA2 CALM1 CTSB ZNF148 INSIG1 SKIC3 PRRX1 LPCAT2 P4HA2 VIM VPS13C OGA

Gene list: Sinomenine_A-172
Sinomenine perturbation in A-172 cell line (Tahoe Therapeutics)
